Compound: cinnarizine
Species: Homo sapiens
Database: DSigDB
Evidence: expression signature from Connectivity Map microarrays

Down in PC3 cells (1):
ATM
